# doxorubicin GSE50650 mcf7:356

Organism: Homo sapiens
Source: Enrichr library MCF7 Perturbations from GEO
Set type: genes differentially expressed in MCF7 cells after a perturbation
Resource: http://www.ncbi.nlm.nih.gov/geo/

Up-regulated or higher (282):
ABCA7, ABCG4, ACHE, ACTA2, AHNAK2, AK1, ALDH1A3, ALDH2, ALDH3A1, ALS2CL, ANK1, ANKRA2, ANXA4, APOBEC3H, AQP3, ARVCF, ASPG, BACE1, BBS7, BRMS1L, BTG2, C11orf96, CABLES2, CABYR, CARD9,
CARNS1, CATSPERQ, CCDC3, CCK, CCNP, CD82, CDC42EP3, CDH16, CDH26, CDIP1, CDKN1A, CEBPA-DT, CELA3B, CELF6, CFAP74, CGB3, CHRD, CHRNA3, CHST6, CITED4, CLCA2, COL2A1, CRH, CROT, CST6,
CXCL17, DHRS3, DISP2, DLK2, DNAI3, DNAJB5, DOCK9-DT, DPYSL4, DRAXIN, DSCAML1, EDN2, EFCAB10, EI24, ELL2, EMX1, EPHA2, EPHX1, EPPK1, EPS8L2, ESPNL, ETV7, F8, FADS1, FAM187A, FAM222A,
FAM78A, FAM90A1, FAS, FBXO32, FBXO44, FDXR, FGF18, FGFR3, FLJ31356, FLJ45248, FOSL1, FOXJ1, FRMPD2, FXYD3, GABRD, GAS6, GAST, GDF15, GDNF, GGTA1P, GH1, GLIPR2, GLS2, GM2A, GPR155,
GPR87, GRHL3, GRIN2C, H19, H2AC19, H2AC7, HCAR3, HDC, HES2, HGFAC, HHAT, HOXA11-AS, HSD17B7, HSD17B7P2, HSPA4L, HTRA4, IGFBP7, IKBIP, INPP1, INPP5D, INSYN2A, ISM1, ISYNA1, ITGAM, ITGB7,
KANK3, KCNB1, KCNG3, KCTD11, KRT15, LACC1, LCAT, LCE1F, LCE2A, LCE3B, LDLRAD1, LIMK2, LINC00324, LINC01341, LOC100128361, LOC100507103, LOC100507487, LOC101927598, LOC646976, LOC727916, LOC729603, LOXL4, LRP1, LTBP2, LY6D,
MAFB, MBD3, MCC, MDM2, MERTK, MFNG, MIB2, MIR22HG, MMP23B, MXD4, MYO1A, NACAD, NACC2, NANOS1, NAT8, NAT8B, NGFR, NODAL, NPTX1, NPY1R, NTN4, NUDT9P1, OGFRL1, OR11A1, P3H2,
PADI3, PAQR6, PCNA, PDE2A, PDE4A, PDE4C, PELI3, PGF, PI4K2A, PIDD1, PLAU, PLK3, PML, PNPLA3, POLH, POU3F1, PPP1R14C, PRKX, PRKY, PROM2, PSTPIP2, PTGER1, PURPL, PVALB, RAB37,
RALGDS, RASSF4, RBPMS2, RGMA, RGS20, RHBDF2, RIMS3, RIN1, RNF157-AS1, RNF19B, ROPN1L, RPS27L, RRAD, RRM2B, RTL5, S100A8, SAT1, SERPINF1, SESN1, SFN, SHC4, SLC12A4, SLC52A1, SLC60A1, SLC6A10P,
SLC6A19, SLC7A8, SMAD5-AS1, SMARCA1, SMIM10L2A, SMIM10L2B, SMTNL2, SNAI3, SNAI3-AS1, SORCS2, SPATA18, SSR4P1, STEAP3, STOM, TAC3, TAP1, TEX14, TIGAR, TINCR, TLCD1, TLR5, TLX1, TMBIM1, TMEM238L, TMEM37,
TMEM40, TMEM52, TMEM89, TMPRSS4, TNFRSF10B, TNFRSF10C, TNFRSF14, TNFSF10, TNNI2, TNS4, TP53I3, TP53INP1, TREM2, TRIM50, TYMSOS, UBASH3B, UNC5B-AS1, UPK2, USP30-AS1, VWCE, WNT4, XG, XPC, ZDHHC11, ZMAT3,
ZNF385A, ZNF423, ZNF469, ZNF473CR, ZNF488, ZNF540, ZNF750

Down-regulated or lower (318):
AADAC, AARD, AARS1, ACKR3, ACSM3, ADAT2, ADM2, ALDH1L2, AMACR, ANGPT1, ANKRD22, ANKRD30B, ANKRD34A, ANKRD44, ARHGAP11A, ARHGEF2, ARL6, ASNS, ASPM, ATF4, ATP6AP1L, AUNIP, BANK1, BBS5, BEST1,
BEX5, BMP5, BOP1, BORA, BUB1, C17orf75, C17orf78, C2CD4C, CA14, CALHM2, CALHM6, CAMP, CARD18, CBS, CCDC148, CCNA2, CCNB3, CCNF, CCSER1, CDC20, CDH18, CDKN3, CEBPG, CENPA, CENPE,
CENPF, CEP57L1, CFAP161, CHAC1, CHN1, CHST10, CIMIP2B, CKAP2L, CKLF-CMTM1, CLGN, CMSS1, CNIH3, COLGALT2, CRAT, CRYBA2, CRYBB2P1, CSF1R, CTH, CTXN2, DBF4, DCLRE1A, DDIT3, DEPDC1, DEPDC1B, DHODH,
DHRS2, DLEU2, DLGAP5, DMBX1, DMP1, DNAAF4, DOCK1, DUBR, DUSP2, DYRK4, ENPP5, ETFBKMT, EXOSC5, EYA2, F7, FAAP24, FABP6, FAM133A, FAM167A, FAM218A, FAM225A, FAM225B, FAM229B, FAM24B, FAM86B2,
FBXO4, FBXO5, FCN2, FGFBP3, FIRRE, FKTN, FLRT3, FPGT, FPR3, FRY, FSIP1, FSTL5, FUT3, FUT5, GAS2L3, GASK1A, GBP2, GEMIN2, GFI1, GFRAL, GLI1, GLOD5, GPAT3, GPX8, GRPR,
GSTA2, GSTA5, GUSBP5, H1-3, H1-5, H2AC1, H4C13, H4C2, H4C3, HCG4, HCG9, HEMK2, HESX1, HJURP, HOXA7, HSD17B11, HSF2BP, IFRD1, IFT56, IFTAP, IGSF5, IL20RB, IL24, INHBE, IRAG2,
JADE1, JAKMIP3, JDP2, JPX, KBTBD11, KCNJ8, KCNV1, KCTD15, KDM4D, KIF14, KIF18B, KIF20A, KIF4A, KLHDC7B, KLHL35, KRT7, LINC00052, LINC00115, LINC00239, LINC00471, LINC00659, LOC100133920, LOC100506253, LOC101927305, LOC101927746,
LOC643441, LOC644656, LOC728743, LOXL3, LRRIQ3, LZTS1, MAB21L4, MAG, MAGEB10, MAP1B, MARS1, MBOAT1, MEIS1, METAP1D, MID1, MIR4453HG, MIR924HG, MMEL1, MNS1, MPHOSPH9, MSL3B, MSTO1, MT1A, MT1B, MT1F,
MT1G, MT1H, MT1L, MT1X, MT2A, MTHFD1L, MUC1, MX2, MYBPH, NAP1L2, NDC80, NDUFA6-DT, NEK2, NEK3, NHLRC4, NIBAN1, NLRP11, NMRAL2P, NMU, NPR3, NR2F1, NUF2, NXT1, OAS1, PALMD,
PCBP1-AS1, PCDHB8, PDZD2, PHGDH, PIERCE2, PIF1, PIMREG, PLAAT2, PLAC1, PLEKHM3, PLK1, PON3, POPDC3, PRKAG2-AS1, PRR15, PRSS16, PSAT1, PTCD2, PTK6, PWWP3B, PYCR1, RAD51D, RAET1E, RDH12, RDH16,
RERG, RFESD, RHOH, RIOX2, RNASE4, RNF183, RNF217, RPRML, RRAGD, RUMY4, SACK1E, SGCG, SKA1, SKP2, SLC23A1, SLC25A12, SLC25A21-AS1, SLC43A1, SLC7A1, SLC7A11, SLCO2A1, SLITRK6, SNHG15, SNHG20, SNHG21,
SRARP, ST18, ST7-AS1, STIL, STK4-DT, STMND1, STX18-AS1, STYK1, SYCE2, TAF4B, TARS2, TBC1D19, TEX19, THRB, TIPE1, TM4SF18, TM4SF4, TMEM161B-DT, TMEM182, TMPRSS3, TMT1B, TNNC1, TRPC6, TRPV2, TSEN15,
TTC5, TTK, TUBAL3, TUBE1, VEGFD, VILL, VLDLR-AS1, WARS1, WDR35, WNT10B, XPOT, YARS1, ZBED3, ZFP69B, ZNF365, ZNHIT2, ZNRF2P1, ZSCAN12

Study: GSE50650
